Gene list: adrenosterone-3107
Species: Homo sapiens
Database: Harmonizome dataset CMAP Signatures of Differentially Expressed Genes for Small Molecules
Set type: small molecule perturbation
Association: gene-small molecule associations by differential expression of gene following small molecule perturbation
Measurement: gene expression by microarray

Increased expression (97):
TFR2, CILP, RUNDC3A, NOX1, OMD, RGS14, PTGER3, PLPPR2, RIF1, SOX30, NR2F2, KCNE4, SGSM2, SSX3, KLF12, DUSP13B, GPR22, IFT140, DIRAS3, TNFRSF11B, SPOCK3, WASL, CACNB3, AKAP8L, ALOX5,
PPP1R12B, TMSB15A, LDHC, KCNJ5, GLG1, PLSCR3, ZNF780B, B9D1, AP5S1, LOC647070, RRAS2, ST3GAL4, SEMA6D, SLC2A4, ITGA6, ZNF549, HCRTR2, LRCH4, PLEKHF1, SORT1, PBXIP1, CFAP45, DOCK5, ZER1, TRIM10,
ETAA1, ALK, ST3GAL2, NF1, TREML2, TNC, PTPRM, FLT1, SCAMP5, RARA, SLC16A5, MTMR8, TNK1, OR10H1, KIF3C, HFE, GAP43, PTGES, HCFC1R1, ROM1, PLD2, FBXO31, YLPM1, PRICKLE3, GPC4,
PCGF2, IGHG1, CDON, SLC16A2, IL7R, SULT4A1, ART1, PLBD1, INPP4A, UNC45A, TBX1, FST, SNAPC3, MYL4, GPR153, RCN3, RTCA, SFI1, HSPG2, PDGFB, MPP3, CFB

Decreased expression (99):
- AEN (apoptosis enhancing nuclease)
- AKTIP (AKT interacting protein)
- ARHGEF1 (Rho guanine nucleotide exchange factor 1)
- ARID3B (AT-rich interaction domain 3B)
- ARID5A (AT-rich interaction domain 5A)
- BPHL (biphenyl hydrolase like)
- CBR3 (carbonyl reductase 3)
- CD151 (CD151 molecule (Raph blood group))
- CDKL3 (cyclin dependent kinase like 3)
- CGREF1 (cell growth regulator with EF-hand domain 1)
- CIDEC (cell death inducing DFFA like effector c)
- CLCN5 (Cl-/H+ antiporter 5)
- CLN6 (CLN6 transmembrane ER protein)
- CORT (cortistatin)
- CSGALNACT1 (chondroitin sulfate N-acetylgalactosaminyltransferase 1)
- CXCR2 (C-X-C motif chemokine receptor 2)
- DACH1 (dachshund family transcription factor 1)
- DCAF13 (DDB1 and CUL4 associated factor 13)
- DFFB (DNA fragmentation factor subunit beta)
- DGKG (diacylglycerol kinase gamma)
- DYM (dymeclin)
- DYSF (dysferlin)
- ENTPD6 (ectonucleoside triphosphate diphosphohydrolase 6)
- ERMAP (erythroblast membrane associated protein (Scianna blood group))
- FAAP100 (FA core complex associated protein 100)
- FES (FES proto-oncogene, tyrosine kinase)
- FGF9 (fibroblast growth factor 9)
- FHIT (fragile histidine triad diadenosine triphosphatase)
- FOXO4 (forkhead box O4)
- GABRA4 (gamma-aminobutyric acid type A receptor subunit alpha4)
- GABRB2 (gamma-aminobutyric acid type A receptor subunit beta2)
- GIT1 (GIT ArfGAP 1)
- GK3 (glycerol kinase 3)
- GLRA1 (glycine receptor alpha 1)
- GNRH1 (gonadotropin releasing hormone 1)
- GRINA (glutamate ionotropic receptor NMDA type subunit associated protein 1)
- GSTZ1 (glutathione S-transferase zeta 1)
- HERC3 (HECT and RLD domain containing E3 ubiquitin protein ligase 3)
- IGF2BP2 (insulin like growth factor 2 mRNA binding protein 2)
- IGLL3P (immunoglobulin lambda like polypeptide 3, pseudogene)
- INF2 (inverted formin 2)
- ISG15 (ISG15 ubiquitin like modifier)
- KIAA0753 (KIAA0753)
- LAX1 (lymphocyte transmembrane adaptor 1)
- LOC157562
- LZTR1 (leucine zipper like post translational regulator 1)
- MAPKBP1 (mitogen-activated protein kinase binding protein 1)
- MCPH1 (microcephalin 1)
- MICAL3 (microtubule associated monooxygenase, calponin and LIM domain containing 3)
- MKRN3 (makorin ring finger protein 3)
- MPZ (myelin protein zero)
- MRPL44 (mitochondrial ribosomal protein L44)
- NECTIN2 (nectin cell adhesion molecule 2)
- NOL10 (nucleolar protein 10)
- NR1H2 (nuclear receptor subfamily 1 group H member 2)
- NXPH4 (neurexophilin 4)
- OXTR (oxytocin receptor)
- PDE8B (phosphodiesterase 8B)
- PDLIM2 (PDZ and LIM domain 2)
- PLA2G15 (phospholipase A2 group XV)
- PLEKHM2 (pleckstrin homology and RUN domain containing M2)
- POR (cytochrome p450 oxidoreductase)
- PROS1 (protein S)
- PRR4 (proline rich 4)
- RARS1 (arginyl-tRNA synthetase 1)
- RBM19 (RNA binding motif protein 19)
- RHOBTB2 (Rho related BTB domain containing 2)
- RNF2 (ring finger protein 2)
- RPAP1 (RNA polymerase II associated protein 1)
- RPP25 (ribonuclease P/MRP subunit p25)
- RUSC2 (RUN and SH3 domain containing 2)
- SEMA3G (semaphorin 3G)
- SH3GL1 (SH3 domain containing GRB2 like 1, endophilin A2)
- SIDT1 (SID1 transmembrane family member 1)
- SLC12A9 (solute carrier family 12 member 9)
- SLC25A23 (solute carrier family 25 member 23)
- SLC67A1-AS (SLC67A1 antisense RNA)
- SLC68A1 (solute carrier family 68 member 1)
- SMR3A (submaxillary gland androgen regulated protein 3A)
- SSBP3 (single stranded DNA binding protein 3)
- STAG3L4 (STAG3 cohesin complex component like 4 (pseudogene))
- STEAP3 (STEAP3 metalloreductase)
- STRN4 (striatin 4)
- SUSD6 (sushi domain containing 6)
- TAS2R10 (taste 2 receptor member 10)
- TESK1 (testis associated actin remodelling kinase 1)
- TIGD6 (tigger transposable element derived 6)
- TNFSF9 (TNF superfamily member 9)
- TPK1 (thiamin pyrophosphokinase 1)
- VPS33A (VPS33A core subunit of CORVET and HOPS complexes)
- WNT16 (Wnt family member 16)
- ZCWPW1 (zinc finger CW-type and PWWP domain containing 1)
- ZDHHC14 (zDHHC palmitoyltransferase 14)
- ZFHX3 (zinc finger homeobox 3)
- ZNF177 (zinc finger protein 177)
- ZNF32 (zinc finger protein 32)
- ZNF506 (zinc finger protein 506)
- ZNF862 (zinc finger protein 862)
- ZSCAN5A (zinc finger and SCAN domain containing 5A)
